Organism: Homo sapiens
Source: ChEA3 benchmark signatures
Content: genes that go down after a single transcription factor is knocked out, knocked down or overexpressed (GEO study)

Genes (217):
FTL, CFL1, PLP1, HLA-C, TNNT1, SYT1, MCL1, ZFP36L1, SDCBP, NSF, ATXN7L1, PRKAR1B, CALM1, OTUD4, NCALD, CABP1, RGS4, TRIM37, SYN1, CYBA, EIF4A2, MLLT11, RPL37A, IFITM3, FOS,
BANF1, SNCG, HSP90AA1, VAMP2, SLC75A1, GRM4, S100A8, IFI30, S100A9, ENC1, TYROBP, RGS1, NR4A1, TNFAIP3, YPEL1, SNCB, COX6A1P2, HSPA8, TIMP1, H2AC18, SRP14, NEFM, MSN, BASP1, S100A11,
ATP1B3, SOD2, KIF5C, PLCB1, ACSL1, TLR2, SERINC1, HOMER1, RTN1, GDI1, DPYSL2, CXCR4, PLSCR1, ENO2, PFN1, FOSB, CXCL2, CEBPB, NOS1, LCP1, SLC12A5, RTN4, G0S2, ARPP19, PCP4,
LILRB3, ANXA2P3, CCL2, SCN1B, BCAP31, FCER1G, RPS13, KDM6B, IGLV3-25, C1QL1, SNAP25, PLIN2, TSPAN4, PENK, VSNL1, MINK1, CEBPD, B2M, MAP1A, NCDN, ADM, TCEAL4, HK3, EGR3, PRNP,
USP32P1, MDH1, SLPI, SERPINA1, TRIM2, MAG, CARTPT, ALOX5AP, BAIAP2, JUND, ATP1A3, MYL6, CX3CL1, NREP, CD53, CD14, ZYX, SLC43A1, TNFRSF1B, PREPL, CALM2, TMSB4X, SPP1, LHB, RPS29,
RHOD, TSC22D1, RASSF1, ACIN1, LAPTM5, YWHAH, SARAF, SLC2A3, ATP6V0C, CREB3L1, ATP2A2, SLC17A7, ARPC2, GRPR, ACTB, IRF2BP1, MT2A, CDKN1A, NEFL, BTBD8, EEF1A1, SATB1, NAMPT, STMN2, DUSP6,
IFITM1, EGR4, LDHA, APOD, ARAF, C1QB, TAF7, ZFP36, EVX1, TUBA1B, CCL3, ATP1B1, CCL4, LYZ, ARL6IP1, HSPD1, CCL20, CLIC1, ESRRA, CTNNB1, NPTX2, COX7C, BHLHE40, CACNB4, EXTL2,
CXCL1, CHN1, DLG4, CLSTN1, IL6, NPTN, UBC, PRKACB, SYNGR2, HLA-A, MMP14, NEFH, PLD3, CCNI, TUBB2A, COX7A1, ARHGAP4, SFI1, ARC, HNRNPK, RGS9, ACTN4, NFKBIA, EPB41L3, DENND2B,
TSPYL4, CXCL8, SERPINA3, JUNB, WSB1, CCDC106, MTHFD2, SRGN, RPL37, GMFB, CGB3, SELENOW, NRGN, SAT1, NCF1, SLC6A7, RGS2

Experiment: MECP2 MUT HUMAN GSE6955 CREEDSID GENE 2473 DOWN
